# BRD-K43634429

Organism: Homo sapiens
Source: Harmonizome dataset LINCS L1000 CMAP Chemical Perturbation Consensus Signatures
Set type: small molecule perturbation
Association: gene-small molecule associations by differential expression of gene following small molecule perturbation
Measurement: gene expression by L1000 assay

Increased expression (48):
FCHO1 SRC FXYD2 GATA3 CT62 GNA15 CDKN1B PNPO SFI1 KLK5 UNC93A F2R NSFL1C PIWIL1 PORCN GIPR GNA12 HUNK PLCH2 RAPGEF3 CCR1 ITGAX CDC27 NPRL2 MUC6
ZC3H13 EMILIN1 TRIM17 CIDEA DDO ACACB PKD2 CHST15 SCN2B FOLR3 PPAN LHFPL6 RGS19 OR7A10 ESF1 ANO1 AKAP8L RNF167 PLIN1 BORCS6 SLURP1 SLC18A3 GUCY1A1

Decreased expression (65):
- NGRN (neugrin, neurite outgrowth associated)
- GPA33 (glycoprotein A33)
- NR4A2 (nuclear receptor subfamily 4 group A member 2)
- TP53BP1 (tumor protein p53 binding protein 1)
- PKNOX2 (PBX/knotted 1 homeobox 2)
- GNG3 (G protein subunit gamma 3)
- ZNF816 (zinc finger protein 816)
- ABL2 (ABL proto-oncogene 2, non-receptor tyrosine kinase)
- KANSL3 (KAT8 regulatory NSL complex subunit 3)
- ANOS1 (anosmin 1)
- ANXA2 (annexin A2)
- SCGB1A1 (secretoglobin family 1A member 1)
- PIK3CA (phosphatidylinositol-4,5-bisphosphate 3-kinase catalytic subunit alpha)
- SCAPER (S-phase cyclin A associated protein in the ER)
- LBH (LBH regulator of Wnt signaling pathway)
- CER1 (cerberus 1, DAN family BMP antagonist)
- TGFBR1 (transforming growth factor beta receptor 1)
- ZNF528 (zinc finger protein 528)
- IL16 (interleukin 16)
- CACNA1G (calcium voltage-gated channel subunit alpha1 G)
- NUDT21 (nudix hydrolase 21)
- PPP1R14D (protein phosphatase 1 regulatory inhibitor subunit 14D)
- BCL2L14 (BCL2 like 14)
- CALCA (calcitonin related polypeptide alpha)
- ELOB (elongin B)
- XYLT1 (xylosyltransferase 1)
- ADAM23 (ADAM metallopeptidase domain 23)
- ATP10B (ATPase phospholipid transporting 10B (putative))
- GRIK1 (glutamate ionotropic receptor kainate type subunit 1)
- RPRM (reprimo, TP53 dependent G2 arrest mediator homolog)
- CYP4B1 (cytochrome P450 family 4 subfamily B member 1)
- TACC2 (transforming acidic coiled-coil containing protein 2)
- MSH2 (mutS homolog 2)
- EDAR (ectodysplasin A receptor)
- CALCRL (calcitonin receptor like receptor)
- BRINP1 (BMP/retinoic acid inducible neural specific 1)
- TGFBR2 (transforming growth factor beta receptor 2)
- PTPRG (protein tyrosine phosphatase receptor type G)
- TTBK2 (tau tubulin kinase 2)
- VAMP1 (vesicle associated membrane protein 1)
- CTNNA2 (catenin alpha 2)
- SYNGR3 (synaptogyrin 3)
- NEFH (neurofilament heavy chain)
- KCNK12 (potassium two pore domain channel subfamily K member 12)
- TTC9 (tetratricopeptide repeat domain 9)
- AFF2 (ALF transcription elongation factor 2)
- PGAP1 (post-GPI attachment to proteins inositol deacylase 1)
- CXCR6 (C-X-C motif chemokine receptor 6)
- DIO3 (iodothyronine deiodinase 3)
- CD27 (CD27 molecule)
- KIF3C (kinesin family member 3C)
- ZKSCAN7 (zinc finger with KRAB and SCAN domains 7)
- GUCY2C (guanylate cyclase 2C)
- ARHGAP5 (Rho GTPase activating protein 5)
- EPB41L5 (erythrocyte membrane protein band 4.1 like 5)
- MYO1A (myosin IA)
- NKX2-1 (NK2 homeobox 1)
- TRIM2 (tripartite motif containing 2)
- NOX1 (NADPH oxidase 1)
- NRTN (neurturin)
- COQ4 (coenzyme Q4)
- ISG20 (interferon stimulated exonuclease gene 20)
- VIPR1 (vasoactive intestinal peptide receptor 1)
- CIB2 (calcium and integrin binding family member 2)
- RACK1 (receptor for activated C kinase 1)
